Set: BD-85-VR28_0.01uM
Species: Homo sapiens
Database: Harmonizome dataset NIBR DRUG-seq U2OS MoA Box Gene Expression Profiles
Description: Dose=0.01uM, (2S)-2-[[3-(4-methylphenyl)imidazo[1,2-a]pyrazin-8-yl]amino]-3-pyridin-3-ylpropan-1-ol (Novartis, 145945971)
Link: https://pubchem.ncbi.nlm.nih.gov/compound/145945971
Set type: drug perturbation
Association: gene-drug perturbation associations by differential expression of gene following drug perturbation
Measurement: gene expression by RNA-seq

Increased expression (3):
FMNL2 MYL6 VIM

Decreased expression (1):
ZNF32
